Genes Up-Regulated In HD Grade 2 Markers In Human Frontal Lobe BA4 (HG-U133A) GSE3790
Mus musculus, Enrichr library HDSigDB Mouse 2021

Study: GSE3790
Set type: gene signatures collected for Huntington's disease research
Resource: https://www.hdinhd.org/

Genes (149):
Clmn, Zbtb20, Cd44, Pax6, Ktn1, Aqp1, Nr1d2, Pde4dip, Tns3, Bbox1, Adgra3, Jmjd6, Sash1, Atp1a2, Etnppl, Heph, Slc7a11, Wfs1, Agt, Mlc1, Stom, Dhcr7, Dnajb1, Capn2, Ntrk2,
Ifitm1, Spon1, Stag2, Ptch1, Srsf7, Adipor2, Ezr, Sdc2, Emx2, Kcnn3, Btg1, Slc14a1, Baz2b, Nr2e1, Lamp2, Myo10, Lrp4, Fgf2, Dnajb6, Lgr5, Sox9, Hspb1, Nfkbia, Id4, Sox2,
Sirt1, Tbl1x, Tra2a, Efhd1, Bdh2, Flcn, Kcnj2, Emp3, Ifrd1, Gmnn, Safb2, Ptbp1, Tob2, Papolb, Palld, Pltp, Fat1, Aldh1l1, Prdx6, Ascl1, Rgcc, Itgb4, Clk1, Bcl6, C4b,
Nupr1, Plscr4, Ackr3, Sspn, Prpf4b, Ralgds, Ednrb, Tnpo1, Slc38a2, Slco4a1, Mid1, Fermt2, Cep350, Azgp1, Plpp3, Vcan, Gja1, Il17rb, Zmynd8, Tmem176b, Pdlim5, Erbin, Itpkb, Slc5a3, Ifitm2,
Csrp1, Notch2, Klc1, Tax1bp3, Plod2, Bag3, Sgk1, Hspa1b, Apoe, Egfr, Ddit4, Bcl2, Gfap, Rab13, Ephx1, Mybpc1, Ak4, Pon2, Zfp36l1, Cxcr4, Mt3, Pnisr, Tpd52l1, Piezo2, Mid1ip1,
Efemp1, Rab31, Mknk2, Tmem47, Rhobtb3, Lpl, Ahnak, Aqp4, Hspa1a, Tob1, Ahcyl1, Slc1a3, Papola, Tcf7l2, G3bp1, Zc3hav1, Aldh6a1, Pbxip1, Lhx2, Myot, Gem, Maff, Fam107a, Sdc4
